Organism: Homo sapiens
Source: Enrichr library Disease Perturbations from GEO
Set type: genes differentially expressed in disease samples or models against controls
Resource: http://www.ncbi.nlm.nih.gov/geo/

Up-regulated or higher (258):
ANKRD36C, STK17A, HSPH1, CHORDC1, HSPA1B, ST8SIA6, APOB, CD3E, DDX17, LRRC17, CREB5, MGC70870, MAPT, ANGPTL4, CPE, DDX3Y, ZMYND12, ZNF774, ZBTB16, LPL, DNALI1, HNRNPH3, ITGA2, H4C14, MT1L,
COX10, SMC4, AOAH, SNORD14E, RGS4, FABP5P3, SGCG, SMOC2, ANKRD37, LMO3, EVI2B, LURAP1L, COL4A1, ANKRD36, NPPA, SH3BGRL2, SRPRB, THNSL1, PRKY, BAK1, AP3M2, RNU5E-1, SFRP4, OR51E1, FABP4,
MYBL1, MT1E, HBA1, STK38, H4C15, GZMK, ODC1, FLJ44896, THBS4, ARHGDIB, TSPAN7, NAPEPLD, EGLN3, FSTL3, SLC25A20, XPO1, FHL5, EIF1AY, KIF27, SNORD45B, PDLIM3, LIPE, SLC25A34, TXNIP, ECM2,
INTS3, C6, SNX29P2, GPR22, BTBD8, CKS2, NCBP1, MFAP5, SPOCK2, ZMAT1, IL2RG, SRPX2, C1QTNF9, DLEU2, PPID, CYP2J2, ZNF493, TTTY14, LOXL2, SNORA80E, COL1A1, DPT, GPCPD1, SNORA62, GPAM,
HSPA1A, CCDC146, TM7SF2, PAX8-AS1, SLC38A3, NANOS1, PLIN4, LOC100130876, TP53INP2, SVEP1, THY1, KDM5D, CILP, TAS2R4, CPT1A, P4HA1, HBB, LUM, MXRA5, RASSF4, RPS4Y1, TMEM254, PDE3B, LYRM7, THAP6,
CENPA, RNU4-2, ZNF827, MIR646HG, ABI3BP, LEPROTL1, KAT2A, TXLNGY, STAT4, PROM1, XIRP1, BMAL1, C21orf91, HS3ST3B1, RRN3P2, TNNT3, ANGPTL1, SPON1, DSC1, PSD3, SLX4IP, LHB, ADCY10P1, ZNF468, COL5A2,
USP9Y, COLQ, ITGB6, P4HA2, RNFT1, CLSTN2, TNFRSF12A, GABPB2, ADM, FRZB, C5orf63, ENPP5, HYOU1, IL7R, RNU4-1, HMGB2, CYB5R1, MEOX2, DZIP3, JAM2, MIR149, CCDC80, NALF2, DNAJB4, TBCK,
COL3A1, ARRDC3, H19, TIMP4, HSP90B1, UTY, TMED5, CCL5, COL1A2, SCN2B, OGN, TMEM71, PCDH12, POSTN, FAM124B, LOC283788, ZNF160, PREX2, WASHC4, MSL3B, CALR, RRN3P3, LMAN2L, HLA-DRB4, ERMP1,
PAPSS2, CHST9, EMC2, F5, RBP4, ZNF780B, MT1F, TTTY10, RNF125, TCIM, CNTNAP3, PDK4, NAP1L2, SDSL, CD36, DNAJA4, WFS1, CRY1, ADGRG7, RCBTB2, RBM10, SDCBP, SKP2, REPS2, LRP5,
SEPTIN11, MLYCD, HMGN2, HSP90AB1, ANXA3, PLOD1, ZNF610, GPR21, COQ5, GPR174, ITIH5, RSRP1, VGLL3, EXOC6B, BRCA1, DUSP10, FNDC1, NPPB, PLA2G5, SULT1A2, KCNAB1, IGF1, ZNF83, ENAM, RRN3,
TMEM154, SYT11, HSPA5, ZNF844, MT1G, GATM, PCCB, OMA1

Down-regulated or lower (342):
AASS ABAT ABCB1 ABCC4 ABCG1 ABHD18 ACKR1 ACKR4 ADAMTS4 ADCY5 ADH1A ADH1B ADH1C ADPRH ADRA1A AKAP8 AKR1C2 AMER1 AOPEP APOBEC2 APOD APOL1 APOL4 APOL6 APPL1
ART3 ASB11 ASB12 ASS1 ATF4 ATP1B3 ATRNL1 B3GALT2 B4GALNT3 B4GALT6 BCL3 BCL6 BHLHE40 BICC1 BTG2 C11orf96 C1QC C1R C1RL C1S C3 C7 CA14 CACHD1 CADM2
CALCRL CASQ1 CCDC69 CCL11 CCL2 CCL8 CD109 CD14 CD274 CD68 CDH13 CDNF CEBPD CEMIP2 CGNL1 CIART CILK1 CIRBP CKAP2 CLGN CLIC2 COLEC10 CRIM1 CRLS1 CSF1
CSRNP1 CTDSP2 CTDSPL CTNND2 CXCL10 CXCL11 CYB5A CYBB CYP1B1 CYSLTR1 CYSLTR2 DAP DEDD DEK DENND11 DEPP1 DKK2 DLEU1 DPYSL4 DRAM1 DTX3L E2F8 EBF2 EEIG2 ELOVL2
ELOVL7 EMP3 ENTREP1 EPHA4 ERAP2 ERBB2 ETS2 ETV6 F13A1 FADS1 FADS2 FAM229B FBN2 FBXO32 FCER1G FCGR1CP FCGR2A FCN3 FERMT3 FGF18 FGFBP2 FHIP1A FHL2 FLJ30064 FOS
GABRE GBP2 GBP3 GBP4 GCNT2 GFPT2 GJA5 GNA14 GOLGA8A GPM6B GPR146 GPRIN3 GSTM4 GUCA1C H2AZ1 HAS2 HEY2 HGF HMBOX1 HMGCS2 HTR2B ICAM1 IDO1 IFI16 IFI30
IFI44 IFI44L IFIT2 IFIT3 IFITM1 IGSF6 IL33 IL6 ILRUN INHBA IRF1 IRX3 IRX6 ISYNA1 JCHAIN JUNB KBTBD12 KCNE4 KCNJ5 KIAA0040 KLF15 KLHL41 KREMEN1 KY L3MBTL4
LAPTM5 LARP6 LBH LDAF1 LINC01963 LIPH LNPK LOC284581 LOC441233 LPCAT2 LPCAT4 LRRC10 LYRM1 LYVE1 MAEL MAN1A1 MAP1A MCTP1 MCTP2 MEIS1 MGP MID1IP1 MIR133A1 MIR21 MIR29C
MIR570HG MLLT11 MMRN2 MSR1 MTHFR MTUS2 MX2 MYH6 MYL4 MYLK4 MYOT NEB NFKBIA NFKBIZ NIPA2 NLGN1 NMNAT2 NNMT NQO2 NR1D2 NR4A1 NR4A2 NR4A3 NRIP1 NT5DC2
NUDT9P1 ORM1 OSMR PAK1 PARP14 PARP9 PEBP4 PER3 PHACTR1 PIM1 PITPNM2 PLA1A PLA2G2A PLAAT4 PLEKHA7 PLEKHF1 PLPP7 PLSCR1 PLTP POF1B PPM1K PPP1R1C PRICKLE1 PROS1 PSMB5
PSMB9 PSME2 PTDSS1 PTGIS PTP4A3 RAB29 RARRES1 RASA4 RBM3 RBMXL1 RBMY2EP RDH10 RELN RHOJ RIPK2 RNF122 RPS6KA2 RRAD RSAD2 SCFV SEC14L1P1 SECTM1 SELE SELENOM SELP
SEMA3A SEMA4B SEMA5A SERPINA3 SERPING1 SH3RF2 SHISA3 SHISA4 SLC1A4 SLC2A14 SLC2A3 SLC41A1 SLC6A6 SLCO1C1 SLCO2A1 SLCO5A1 SLN SMCO1 SMCO4 SMIM12 SMYD4 SNORA23 SNORD116-21 SNORD3D SNORD42B
SNRPB SOCS3 SORCS1 SPOCK1 SREBF1 SSX2IP STAT1 STC1 STRADB SV2B TAP1 TAP2 TBX5 TCEA3 TFPI TGFBR2 TGFBR3 THBS1 THUMPD3-AS1 TLR3 TM4SF18 TMEM176A TMEM245 TNFAIP6 TNFSF10
TNNI1 TRDN TRIM8 TRPM7 TSPYL2 UBE2J1 UBE2M VAT1L VCAM1 VEGFD WARS1 ZC3H12C ZFP36 ZFX ZMAT4 ZNF189 ZNF711

Gene list: peripartum cardiomyopathy DOID-9997 human GSE42955 sample 817
Study: GSE42955
